Organism: Homo sapiens
Source: Enrichr library Old CMAP
Set type: genes differentially expressed after treatment with a drug or compound
Resource: http://www.broadinstitute.org/cmap/

Up-regulated or higher (100):
TBC1D29P, KDELR3, PTMA, SLC39A1, PRKAG2, MAPK8IP3, E2F1, APLP2, GPR183, THTPA, EMC1, RAB33B, DOK3, SERBP1, ALPK1, TIA1, DIP2C, PSMD11, HYI, TMEM222, EMILIN2, LRRC37A2, SFI1, PEX10, HLA-DMB,
GABPB1, YIPF2, WNT10B, FAS, CHPF, CAST, KLHL9, CTNNBIP1, MYL10, ZBTB20, SLC5A5, YWHAQ, PLCD1, EEF1D, KLHL21, MT3, LOC91316, CDCA3, SEMA4F, ASCC1, RARB, RHEB, SMAD7, ZBTB48, TUBB3,
CYB561, APAF1, AVPR1B, HTT, PIGV, AK2, SKI, ATXN2, IGLL3P, NACA4P, FEZ2, FDX1, GBA1LP, BST1, PIP4K2B, OR10J1, GMPPA, ALDH6A1, RALGAPB, CCHCR1, MORC2, CHAF1A, RASSF4, PICALM, PARP16,
PLEKHF2, MVK, PTK2, DXO, IGKV1D-13, IFNA14, GML, CNTFR, CLEC5A, HUS1, HTRA1, UBE2J1, WHR1, KRT85, C6orf62, CUX1, SLC25A10, DCAF15, PPP1R16B, AQP8, DLGAP4, PIN1, MICALL2, CER1, CHRNA4

Down-regulated or lower (100):
IFITM3, FGR, RAB11FIP5, PIP4K2C, LRIG2, SLC12A7, GSR, SHTN1, RNF103, TESK2, KIAA0753, TSPAN32, RASSF1, BORA, ZFTA, CDK5, SNRPC, PNPO, UGDH, MLLT11, TMEM38B, ASRGL1, KYAT3, RBM47, SLC27A3,
STAM, DCUN1D2, MAVS, CHAC1, SUN2, THAP7, PCDHGB5, TARS2, CPOX, CRY1, MFSD11, RAB11FIP1, DPF3, CRYBB2P1, ZBED1, GUSBP3, MEAF6, ZCCHC2, ABHD4, POLR1HASP, TFPT, RABGEF1, ENPP2, ZNF189, RPS6KA4,
PARG, LBR, TRAPPC12, SLC35H1, C8orf33, CLTCL1, DBF4, PCBD1, PIM2, MOCS2, GOLPH3L, MTMR11, JRKL, ERCC2, LYPLA2P1, KRCC1, CNOT6, TTI1, ZNF282, USB1, DPY19L4, DPP3, DNAJA2, DNAJA4, SRBD1,
IL4R, NOTCH1, NOC2L, H1-10, LOC285830, BTBD3, PNRC1, WDR47, ZNF665, NIPSNAP2, PRR3, TMEM14A, ARID3A, SRRD, MAGT1, TGIF1, HSPA4L, MYO9A, SGK1, RIC8B, VPS11, ERO1A, NIT1, RBM38, TTC4

Gene list: chlormezanone-1620
